Organism: Homo sapiens
Source: Enrichr library L1000 Kinase and GPCR Perturbations
Set type: genes differentially expressed after knockdown, knockout, mutation or overexpression of the named gene
Resource: https://clue.io/

Up-regulated or higher (300):
A4GNT, AANAT, ACOX1, ADAMTS12, AGAP2, ALX3, APOBR, APOL5, ARHGEF38, ASCL3, ASIC3, ATF5, ATF6, ATP6V1C1, ATXN8OS, AURKAIP1, BCL2L10, BIRC7, BMP10, BMP7, BMX, BRME1, BTG2, BTRC, CA5B,
CACNA1E, CBX2, CCDC177, CCDC81, CCIN, CD40, CDC42BPA, CDK5R1, CEACAM8, CEBPE, CELSR1, CEP164, CFDP1, CGA, CHRM4, CLCN1, CLEC16A, COLQ, CRHR2, CROCCP3, CSNK1G1, CYP27A1, CYRIB, DCAF4, DCHS1,
DDX3X, DIRAS3, DISC1, DKK3, DLGAP4, DMPK, DNAH17, DNAJA4, DNAJC4, DNM2, DOC2B, DOCK6, DUSP22, DUSP9, E2F4, EFNB1, EIF3E, EML1, ENTPD5, EPCIP, EPN2, EXPH5, EXTL3, F11, FAM20B,
FAM215A, FBXW10B, FGF16, FGF7, FGFR2, FGFR3, FHIP2B, FLII, FLJ42627, FMNL1, GABRB1, GABRB2, GABRR2, GAS8-AS1, GBE1, GBX1, GCHFR, GJA3, GLI2, GNAT1, GPER1, GPR137, GPR4, GPR63, HAP1,
HCG4B, HCN2, HERC1, HEXA, HHLA1, HINFP, HLX, HOXB8, HOXD1, HS6ST1, HSD11B2, HTR1A, IFT38, IL1B, IL9R, INTS1, ITFG2, ITGA2B, ITIH1, KANK1, KATNBL1, KCNA10, KCNA4, KCNC2, KIAA0509,
KIR2DL4, KIR2DS4, KLHL22, KLHL35, KLHL4, KMT2D, KRT75, LAD1, LAMC2, LDAH, LMAN1, LOXL3, LRRN2, MAP2K7, MAPK4, MAPK7, MAPK8, MASP1, MAST1, MCOLN1, MED8, MFAP5, MGC12488, MKRN7P, MRPL41,
MUM1, MYCT1, MYO9A, N4BP2L1, NAA60, NDST3, NDUFC2, NECAP2, NENF, NEUROG3, NFKBIL1, NHLH2, NKAPD1, NLGN3, NME5, NMUR1, NPEPL1, NR0B2, NTSR2, OCLM, OCM2, OR10J1, OR1E1, OR6A2, OSBPL7,
OTOF, OTUB1, P2RX2, PAFAH2, PAX2, PBX2, PCDH12, PCDHGA11, PDE1C, PDE4A, PDGFB, PDPR, PHAF1, PIGL, PIK3IP1, PIK3R2, PKD1, PLXNA2, PLXNB3, POGLUT1, PPBPP2, PPP1R11, PPP1R16B, PPP1R9A, PPP2R2B,
PRDM5, PRKCG, PRKCQ, PRPF40A, PSG11, PSTPIP2, PTPN14, PTPRK, PTPRU, PXN, RAI14, RANBP1, RAPGEF1, RAPGEF3, RBM41, RBM5, RCVRN, RGS12, RGSL1, RIC3, RIPK4, RIPOR2, RNF128, RNFT1, RNPEPL1,
RO60, ROBO4, RPS28, RPS6KA2, RTL8A, RXRB, SAMD9, SARDH, SDC2, SEMA7A, SIGLEC6, SIGLEC7, SIK2, SINHCAF, SIPA1L3, SIX5, SLC18A3, SLC1A6, SLC22A2, SLC4A5, SLC9A3, SNX13, SOX9, SPATA7, SPINK4,
SSBP1, STAP2, STAU1, SUPT20H, SYK, TACR3, TAS2R1, TBL3, TCEA2, TDRD12, TERT, TF, TMEM143, TMEM74B, TMEM8B, TMEM94, TNFRSF10D, TONSL, TRAPPC13, TRAPPC9, TREM2, TREML2, TRIM23, TRIM45, TRMT1,
TRPC2, TSKS, TSSK2, TTC39A, TUSC2, UGGT2, UROD, VASP, VEGFD, VPS11, VPS41, WDR45, WDR7, WEE1, WHR1, WSCD2, ZBTB17, ZNF224, ZNF268, ZNF329, ZNF354A, ZNF74, ZNF79, ZNF814, ZNF835

Down-regulated or lower (300):
AARS1, AARSD1, ACP1, ADAM2, ADAM20, ADAMTS8, AGFG2, AKAP8, ALDOAP2, AMDHD2, ANXA13, AP1S2, AP5S1, APPBP2, AR, ARFGAP2, ARFIP2, ARHGAP11A, ARIH2, ASMT, ATP12A, ATXN7L1, AURKC, AZGP1P1, AZI2,
B3GAT3, B4GALNT1, BACE1, BBIP1, BCAP29, BCOR, BIRC5, BLMH, BSCL2, BUB1, C11orf58, CAMK2G, CAPRIN1, CAT, CBX5, CBX8, CCKBR, CCND3, CD160, CD28, CDCA4, CENPM, CENPN, CEP97, CGRRF1,
CKAP2, CLEC1B, CLSTN1, CNGB3, COA3, COG2, COG7, COMMD4, COPS6, COTL1, COX4I1, CPAP, CREBL2, CRTAM, CSK, CT62, CTNNA2, CTNNA3, CUL2, CYTH3, DBF4, DBR1, DCLRE1B, DEXI, DLEU1,
DOCK2, DOLK, DPH2, DPH5, DSCC1, ECD, ECSIT, EEF1E1, ENOX2, ENTPD2, EPHA1, EPHB2, EXO1, EXOSC4, F10, FAM216A, FBXO5, FOXN1, FTL, FZD2, G6PC3, GGA2, GK, GLCE, GLE1,
GLG1, GLMN, GNA11, GNB1, GPR18, H3-4, HEATR3, HMGN5, HOXA1, HS3ST1, HTR5A, ID2B, IFT25, IKZF4, IKZF5, INSL4, INTS12, IPPK, ITPR2, KAT7, KCTD2, KDELR2, KDM3B, KDM4D, KIR3DX1,
KLRK1, KRT37, LDHB, LDHC, LEF1, LILRA5, LINC03124, LOC100499177, LOC646934, LOXL1, LRP5L, MAGEC2, MAN1B1, MAP1B, MAP1LC3C, MAP3K9, MBL1P, MCM6, ME1, MECR, MED31, MELTF, METTL16, MORC3, MR1,
MYDGF, MYO5C, NAA16, NACA2, NCAPG, NCBP2, NCBP3, NELL1, NEMP1, NIPSNAP1, NKX2-1, NOL12, NOL8, NRBF2, OSTM1, OTULINL, PAPOLA, PARD6B, PARN, PARP2, PARP4, PCYT1B, PDAP1, PDIA6, PGRMC1,
PIERCE1, PIGC, PIK3R1, PLD1, PLIN3, PNPO, POFUT1, POLA2, POLR2D, POLR3F, POM121L9P, PPIA, PPIH, PPP1R12A, PRDM2, PREP, PRKAG2, PRKAR2A, PRM1, PRR5, PRSS21, PSMC3IP, PSMG1, R3HCC1L, RAB26,
RAB30, RAB5A, RBBP4, RCN1, RDH8, RERE, REST, RFC2, RNF121, RNF7, RPA2, RPAIN, RPL27, RPL37, RPL7A, RPS13, RPS15A, RPS23, RRP8, SAR1A, SARS2, SBNO1, SCAMP2, SCARB1, SCEL,
SCP2, SEC22A, SEC24D, SECTM1, SEPTIN9, SERPINB1, SETD4, SGF29, SIKE1, SIRPB1, SKA1, SLC16A6, SLC19A3, SLC25A14, SNRNP25, SNX11, SNX17, SPC25, SPCS3, SPECC1L, SPTLC1, SPX, SRSF7, STIL, STK32B,
STN1, SUOX, SUZ12, TAPT1, TAS2R7, TBC1D16, TCAF1, TDG, TGFBI, THG1L, THTPA, TIMELESS, TIMP4, TKT, TM9SF1, TM9SF3, TMCO1, TMEM109, TMEM254, TMPRSS11D, TMPRSS11E, TMX1, TMX4, TOP3A, TRIM9,
TRMO, TSPAN4, TTC3, TTF1, UBA2, UBAP1, UBE2A, UBIAD1, ULK4, USF2, UTP14A, VAV3, VCX2, VDR, WASHC3, XPA, XPO1, ZCCHC4, ZIC4, ZNF142, ZNF410, ZNF428, ZNF556, ZNF639, ZSCAN12

Gene list: PXK knockdown 96h A375
